Organism: Homo sapiens
Source: Enrichr library LINCS L1000 Chem Pert
Set type: genes differentially expressed after treatment with a drug or compound
Resource: https://clue.io/

Up-regulated or higher (64):
ABCB6, ADGRG1, ARID4B, ASPN, ATN1, CAPRIN1, CHAC1, DICER1, DNMT1, DTNA, EDEM1, EPHX2, FBXO9, FGFR3, GCLC, GRIK1, GRIN1, HAVCR1, HSPG2, HTR3A, HUNK, HUS1, IFI44L, IFT122, IGF1R,
IGHM, ITIH4, KAT8, KATNA1, KRT31, KRT38, LIMCH1, LSM14A, MARS1, MCTP1, MLEC, NPR1, PCNA, PGAM1, PPP2R5A, PRKCI, PRPF18, PSG1, PSG3, PSMB1, PSMB5, PSMD10, PTN, RETSAT, SIGLEC8,
TAFAZZIN, TG, THAP9, TJAP1, TLR5, YME1L1, YRDC, ZNF329, ZNF646, ZNF821, ZNF83, ZSCAN18, ZSCAN2, ZWILCH

Down-regulated or lower (26):
DPM2, PRKAR1B, CACNB1, FXYD5, ARPP19, CENPS, CREM, TOR1A, ADSL, ATXN7L1, ATG3, CDH4, ARHGAP25, PSMD9, ASGR2, CALR, CEP135, SLC2A6, ATP2B1, ABCD1, ALPL, EVA1B, CYSLTR2, CEP85, BABAM2,
CLDN7

Gene set: CPC002 HA1E 6H-l-701,252-10.0
